thalidomide-7288
Homo sapiens, Harmonizome dataset CMAP Signatures of Differentially Expressed Genes for Small Molecules

Set type: small molecule perturbation
Association: gene-small molecule associations by differential expression of gene following small molecule perturbation
Measurement: gene expression by microarray

Increased expression (99):
AADAC, ABCB1, ABHD2, AKR1B1, ANKMY1, ANOS1, APC, APOC1, APOE, APP, ARAP1, ARMCX2, ARNT, BCR, C3, C7, CACYBP, CD58, CDC42EP2, CFLAR, COL3A1, CRY2, CTNND2, CYP11A1, CYP11B1,
CYP17A1, CYP21A2, DCN, DLK1, DVL3, EGFR, FAS, FBXO46, FGL1, FLT1, GPR176, GPR37, GPR6, GPR75, GSTA1, HLA-DPA1, HOXA4, HSD3B2, IFT70A, IL33, ITPR2, KCTD13, KIF5C, KRT6B, LOC399491,
LRP3, MAP7, MGP, MMP3, NINJ1, PGLYRP4, PITX1, PKP3, PMCH, PPP1R3C, PRKAR2B, RIF1, RIN3, RNPEPL1, RRAGB, SELENOP, SERPINA1, SERPINA3, SFRP1, SKP2, SLC18A2, SLC2A8, SLC2A9, STAC, STAR,
STMN4, SULT2A1, TBC1D2B, TELO2, TMEM53, TMT1A, TNFRSF25, TNK1, TPM2, TRAK1, TRIM25, TRIM66, TUSC3, TYMS, UGT2B15, URB1, URI1, WDR62, WIPI2, WNK1, ZKSCAN1, ZNF253, ZNF428, ZNF692

Decreased expression (98):
- ACOT8 (acyl-CoA thioesterase 8)
- ACSL4 (acyl-CoA synthetase long chain family member 4)
- AEN (apoptosis enhancing nuclease)
- AKTIP (AKT interacting protein)
- B3GNT2 (UDP-GlcNAc:betaGal beta-1,3-N-acetylglucosaminyltransferase 2)
- BCKDHA (branched chain keto acid dehydrogenase E1 subunit alpha)
- CALCOCO1 (calcium binding and coiled-coil domain 1)
- CAPN15 (calpain 15)
- CCDC47 (coiled-coil domain containing 47)
- CCDC6 (coiled-coil domain containing 6)
- CCNJL (cyclin J like)
- CCP110 (centriolar coiled-coil protein 110)
- CCZ1B (CCZ1B vacuolar protein trafficking and biogenesis associated)
- CDKN1A (cyclin dependent kinase inhibitor 1A)
- CENPT (centromere protein T)
- CEP72 (centrosomal protein 72)
- CHAC1 (ChaC glutathione specific gamma-glutamylcyclotransferase 1)
- CHMP6 (charged multivesicular body protein 6)
- CHRNB1 (cholinergic receptor nicotinic beta 1 subunit)
- CIAO3 (cytosolic iron-sulfur assembly component 3)
- CINP (cyclin dependent kinase 2 interacting protein)
- CLSPN (claspin)
- CNKSR1 (connector enhancer of kinase suppressor of Ras 1)
- COG4 (component of oligomeric golgi complex 4)
- CTNNBL1 (catenin beta like 1)
- DAPP1 (dual adaptor of phosphotyrosine and 3-phosphoinositides 1)
- DHRS3 (dehydrogenase/reductase 3)
- DHX8 (DEAH-box helicase 8)
- DOCK1 (dedicator of cytokinesis 1)
- EDC4 (enhancer of mRNA decapping 4)
- EEIG1 (estrogen-induced osteoclastogenesis regulator 1)
- EIF5A2 (eukaryotic translation initiation factor 5A2)
- F8 (coagulation factor VIII)
- FAAP24 (FA core complex associated protein 24)
- FAM131A (family with sequence similarity 131 member A)
- FAM50B (family with sequence similarity 50 member B)
- FANCF (FA complementation group F)
- FBP1 (fructose-bisphosphatase 1)
- FBXL2 (F-box and leucine rich repeat protein 2)
- GPATCH2L (G-patch domain containing 2 like)
- H2AC17 (H2A clustered histone 17)
- HDAC5 (histone deacetylase 5)
- HIRA (histone cell cycle regulator)
- JCAD (junctional cadherin 5 associated)
- KCNJ2 (potassium inwardly rectifying channel subfamily J member 2)
- KRT4 (keratin 4)
- LMF1 (lipase maturation factor 1)
- LMNB1 (lamin B1)
- MANBA (mannosidase beta)
- MAST3 (microtubule associated serine/threonine kinase 3)
- MB (myoglobin)
- MCMBP (minichromosome maintenance complex binding protein)
- MED15 (mediator complex subunit 15)
- METTL1 (methyltransferase 1, tRNA methylguanosine)
- METTL25B (methyltransferase like 25B)
- MRPL44 (mitochondrial ribosomal protein L44)
- MUC3B (mucin 3B, cell surface associated)
- MXRA8 (matrix remodeling associated 8)
- NFIX (nuclear factor I X)
- NME5 (NME/NM23 family member 5)
- OPLAH (5-oxoprolinase, ATP-hydrolysing)
- ORAI3 (ORAI calcium release-activated calcium modulator 3)
- PCSK7 (proprotein convertase subtilisin/kexin type 7)
- PDIA3 (protein disulfide isomerase family A member 3)
- PGGT1B (protein geranylgeranyltransferase type I subunit beta)
- PHKG2 (phosphorylase kinase catalytic subunit gamma 2)
- PITPNM1 (phosphatidylinositol transfer protein membrane associated 1)
- PLCB3 (phospholipase C beta 3)
- POLH (DNA polymerase eta)
- PPP1R9A (protein phosphatase 1 regulatory subunit 9A)
- PRKAA2 (protein kinase AMP-activated catalytic subunit alpha 2)
- PTPN4 (protein tyrosine phosphatase non-receptor type 4)
- RAB3IL1 (RAB3A interacting protein like 1)
- RASSF8 (Ras association domain family member 8)
- RCAN3 (regulator of calcineurin 3)
- REEP4 (receptor accessory protein 4)
- RIN1 (Ras and Rab interactor 1)
- RNF126P1 (ring finger protein 126 pseudogene 1)
- ROBO3 (roundabout guidance receptor 3)
- RPAP1 (RNA polymerase II associated protein 1)
- RPL23AP32 (ribosomal protein L23a pseudogene 32)
- S100A3 (S100 calcium binding protein A3)
- SCARA3 (scavenger receptor class A member 3)
- SFT2D2 (SFT2 domain containing 2)
- SLC17A5 (solute carrier family 17 member 5)
- SLC29A3 (solute carrier family 29 member 3)
- SMARCD3 (SWI/SNF related BAF chromatin remodeling complex subunit D3)
- ST3GAL5 (ST3 beta-galactoside alpha-2,3-sialyltransferase 5)
- SUN2 (Sad1 and UNC84 domain containing 2)
- TEP1 (telomerase associated protein 1)
- TGFBRAP1 (transforming growth factor beta receptor associated protein 1)
- TMEM132A (transmembrane protein 132A)
- TNRC6B (trinucleotide repeat containing adaptor 6B)
- TUBA3C (tubulin alpha 3c)
- USP27X (ubiquitin specific peptidase 27 X-linked)
- WDR91 (WD repeat domain 91)
- ZNF358 (zinc finger protein 358)
- ZNF787 (zinc finger protein 787)
